CEBPZ
Homo sapiens, Harmonizome dataset CM4AI KOLF21J CRISPRi Gene Perturbation Atlas

CCAAT/enhancer binding protein (C/EBP), zeta.  (NCBI Entrez Gene Database, 10153)

Set type: gene perturbation
Association: gene-gene perturbation associations by differential expression of gene A following perturbation of gene B
Measurement: gene expression by RNA-seq

Increased expression (240):
ZNF502, NCF2, HYAL3, TOMM20L, ECEL1, ERN2, NME8, EPHX4, DMRTC1B, TCL1A, SSTR3, FAM86B2, UNC13C, CYB561D1, SCN2A, RSPO4, CELF3, CELF6, PTGES, CX3CL1, TNFRSF6B, FGL2, FOXA1, BTLA, MBLAC1,
MFAP2, LRRC37A, KIAA2012, IQCJ, ZNF324B, CRX, SPINK14, MISP, DIO1, TAS2R19, ADH6, CHD5, LGALS9, RGPD4, TDRD9, FBXO6, CA1, HINFP, SUSD2, ASMT, CXCL6, ABCG4, PLSCR4, F7, FAM194C,
PCDH9, MYO1G, PNMA8C, ABCC11, RPL24, NBPF14, OR1C1, ASB2, SPATA20, OSTC, OSTN, SPMIP3, ZAR1L, LRRC73, DPP7, FKBP3, NPIPB12, SMIM31, UBE2L5, CFAP141, CFAP100, FLACC1, ENTREP2, SELP, GIPC3,
SAPCD1, GPX3, VCX3B, C1QTNF1, HNF4A, SAP18, SRSF7, CFHR4, GJA5, LHCGR, TMPRSS11E, PLEKHG7, SOX1, MYBPHL, RASL10A, LBHD1, OR2A1, C1QL1, HSPB6, KCNAB3, PPIL4, TACSTD2, FAM43B, IRF8, TMIE,
CCDC81, PCDHA1, ACTL8, NAPSA, SLITRK3, TTLL11, RSPH10B2, AQP3, CYP2A6, RTBDN, TIGD3, RARB, WFDC8, ADAM8, NPFFR1, FRAT1, MYO3B, KCNK7, TMEM132E, PAQR6, STMND1, SLC27A4, PRSS53, GNG3, MAGEA11,
APPL2, LRRC32, GP1BA, RPA4, CCL25, MAB21L3, GABRR2, ADGRD1, NCR1, CISH, GNMT, EDC3, KCTD16, C11orf42, OPTC, C2orf81, ZPBP, NICN1, SMIM17, LY96, KCNV1, NUPR1, RASGRP4, RASGRP3, BCO1,
ZNF85, PDZRN4, C8orf89, CYP27A1, LRRC19, SERPINI2, LRP1, PHACTR3, ACTR3C, LOXL4, SLC34A2, FRMPD2, CAMK1G, OR10G3, CBR3, BTBD17, MAP3K5, ANGPTL5, TMEM184A, TCN1, GPRC5A, SNAI2, PFN1, LANCL3, NPR3,
ASCL2, C4BPB, TRAM1L1, ITGB1BP2, IL21R, HLA-DPA1, CRYAA, CHRNB2, FGF10, KCNJ13, IFT57, CLCA4, C12orf42, CHAD, POTEF, SLC10A4, STEAP4, SLC1A5, KRT8, SAAL1, NDUFA3, TUBA1A, FIBCD1, USH1C, TXNDC5,
TUBB2B, SNRNP25, SREBF1, SNRPC, SMTNL2, FSTL5, DHX8, PRPF8, DBF4, GRAMD4, TXNRD1, SLC25A38, AGTPBP1, HSPD1, HECTD2, DDX27, TMED9, CASP10, ABCA2, NPIPB15, STARD5, ANKRD29, H2AC21, PURG, PJVK,
GRIN2C, KNOP1, NME5, ADAMTS16, GPHN, UBE2QL1, SMC1B, COPZ2, BCAN, MBD3, CCT5, WRAP53, RBMX2, CDC23, SFXN1

Decreased expression (81):
RADX, IGLON5, TBC1D8B, PLK2, COQ6, NAALAD2, NLRX1, SUGP2, TMEM220, FILIP1, XPO7, CLEC2D, BARD1, CTHRC1, MUTYH, RBM11, ELOA, VPS16, CAPN5, SPRY1, C20orf203, SLC2A8, NOMO1, CACNG4, GLA,
ZSWIM8, TM6SF2, ZNF17, CLHC1, FLCN, NCAM1, PPFIA4, ZNF276, TADA2B, MYCBP2, CDCA8, SPINK8, TEX14, NFATC4, STRA6, PCDH15, ECM2, OGDH, MPC1, CCDC181, THRA, FGF14, ADAM10, EFNA2, CASKIN2,
TOB2, CNIH3, ZDHHC18, SH3BP5L, CELF1, DOCK9, SMYD3, HS2ST1, BICRAL, RIC8B, USP2, MMP23B, TOB1, GSDMD, USF1, SRP54, CNNM2, DNAH11, DHX34, TMEM67, SMAP2, ANO7, HSF2BP, MXD1, GNG7,
HHLA1, ADM, DYNLT2B, DNAJC27, LRP10, RUBCNL
